# BRD-K83670234_-666_MCF7_6.0_h_10.0_um

Organism: Homo sapiens
Source: Harmonizome dataset LINCS L1000 CMAP Signatures of Differentially Expressed Genes for Small Molecules
Set type: small molecule perturbation
Association: gene-small molecule associations by differential expression of gene following small molecule perturbation
Measurement: gene expression by L1000 assay

Increased expression (133):
1060P11.3, ADA2, ADD3, AIDA, AIF1, APLP2, AQP9, AREG, ARG1, ARHGAP29, ARL4C, BEX4, BSG, BTG3, CAMP, CAVIN1, CD24, CD36, CD47, CD52, CD55, CD59, CD74, CDH1, CDH6,
CDO1, CEACAM8, CFB, CKB, CLC, CLDN3, CLEC2B, CLEC5A, CLIC5, COL1A2, CORO1A, CXADR, CXCL8, DEFA4, DPYSL3, DSP, EIF5A, EMP1, ENO1, ETS2, EXPH5, FBN1, FBN2, FGFR3, FGG,
FHL1, FKBP1A, GJA1, GPX3, GSTA1, GYPC, H2AC6, H2BC5, HLA-B, HLA-DQA1, HOXB2, ID4, IFI6, IFIT1, IFITM1, IFT57, IGFBP2, IGFBP5, IKZF1, ISG15, ITGAM, KCNH2, LAPTM4B, LAPTM5, LCN2,
LGALS3BP, LTA4H, MAOB, MEF2C, MICAL2, MN1, NEFL, NELL2, NMU, P3H2, PCSK6, PDIA6, PECAM1, PEG10, PFKM, PGK1, PLA2G2A, POLR2E, PPFIBP1, PRAME, PRG2, PRKAR2B, PTGS1, QPCT, RGCC,
RIDA, S100A12, SCG5, SCGB1A1, SCGB2A1, SCNN1A, SDC2, SEMA3A, SEPTIN2, SERPINA1, SERPINE2, SESN1, SLC16A1, SLPI, SORL1, SPARC, SPON1, SST, TFPI2, TFR2, TGFBI, TMEM123, TMEM158, TMEM230, TMEM45A,
TMSB15A, TPMT, TPP1, TXNIP, UCHL1, VIM, VNN1, VTCN1

Decreased expression (98):
- AAK1 (AP2 associated kinase 1)
- ABL1 (ABL proto-oncogene 1, non-receptor tyrosine kinase)
- AKAP12 (A-kinase anchoring protein 12)
- ANKRD17 (ankyrin repeat domain 17)
- ARID4B (AT-rich interaction domain 4B)
- ARL4A (ARF like GTPase 4A)
- AURKA (aurora kinase A)
- AXIN1 (axin 1)
- BLM (BLM RecQ like helicase)
- CA12 (carbonic anhydrase 12)
- CBR3 (carbonyl reductase 3)
- CCNA2 (cyclin A2)
- CCNF (cyclin F)
- CD58 (CD58 molecule)
- CDC25A (cell division cycle 25A)
- CDKN1B (cyclin dependent kinase inhibitor 1B)
- CEBPA (CCAAT enhancer binding protein alpha)
- CEP350 (centrosomal protein 350)
- CHD1 (chromodomain helicase DNA binding protein 1)
- CHD9 (chromodomain helicase DNA binding protein 9)
- CKS2 (CDC28 protein kinase regulatory subunit 2)
- CNOT4 (CCR4-NOT transcription complex subunit 4)
- DCLRE1C (DNA cross-link repair 1C)
- DHRS2 (dehydrogenase/reductase 2)
- DKK1 (dickkopf Wnt signaling pathway inhibitor 1)
- DNAJB1 (DnaJ heat shock protein family (Hsp40) member B1)
- ELF1 (E74 like ETS transcription factor 1)
- ENPP2 (ectonucleotide pyrophosphatase/phosphodiesterase 2)
- GABPB1 (GA binding protein transcription factor subunit beta 1)
- GALNT3 (polypeptide N-acetylgalactosaminyltransferase 3)
- GATA3 (GATA binding protein 3)
- GCH1 (GTP cyclohydrolase 1)
- GOLGA8A (golgin A8 family member A)
- GRWD1 (glutamate rich WD repeat containing 1)
- GTPBP8 (GTP binding protein 8)
- HMOX1 (heme oxygenase 1)
- HOXA5 (homeobox A5)
- HOXC6 (homeobox C6)
- HSPA2 (heat shock protein family A (Hsp70) member 2)
- HSPH1 (heat shock protein family H (Hsp110) member 1)
- IGF1R (insulin like growth factor 1 receptor)
- INTS6 (integrator complex subunit 6)
- JADE2 (jade family PHD finger 2)
- JMJD6 (jumonji domain containing 6, arginine demethylase and lysine hydroxylase)
- KDM5B (lysine demethylase 5B)
- KEAP1 (kelch like ECH associated protein 1)
- KIF14 (kinesin family member 14)
- KIF18B (kinesin family member 18B)
- KMT5B (lysine methyltransferase 5B)
- KYNU (kynureninase)
- LOC100272216
- LXN (latexin)
- MAPT (microtubule associated protein tau)
- MAST4 (microtubule associated serine/threonine kinase family member 4)
- MBP (myelin basic protein)
- MCM10 (minichromosome maintenance 10 replication initiation factor)
- MED13 (mediator complex subunit 13)
- MEPCE (methylphosphate capping enzyme)
- MGP (matrix Gla protein)
- MTUS1 (microtubule associated scaffold protein 1)
- N4BP2L2 (NEDD4 binding protein 2 like 2)
- NCOA3 (nuclear receptor coactivator 3)
- NPY1R (neuropeptide Y receptor Y1)
- PCDH9 (protocadherin 9)
- PCM1 (pericentriolar material 1)
- PDGFA (platelet derived growth factor subunit A)
- PDLIM5 (PDZ and LIM domain 5)
- PLA2G15 (phospholipase A2 group XV)
- PLK1 (polo like kinase 1)
- POLG2 (DNA polymerase gamma 2, accessory subunit)
- PPP1R10 (protein phosphatase 1 regulatory subunit 10)
- PSRC1 (proline and serine rich coiled-coil 1)
- RABIF (RAB interacting factor)
- RAD9A (RAD9 checkpoint clamp component A)
- RARRES1 (retinoic acid receptor responder 1)
- RPP38 (ribonuclease P/MRP subunit p38)
- SAMD4A (sterile alpha motif domain containing 4A)
- SEPHS1 (selenophosphate synthetase 1)
- SETX (senataxin)
- SLC24A3 (solute carrier family 24 member 3)
- SMAD1 (SMAD family member 1)
- SMURF2 (SMAD specific E3 ubiquitin protein ligase 2)
- SUV39H1 (SUV39H1 histone lysine methyltransferase)
- TACC2 (transforming acidic coiled-coil containing protein 2)
- TBL1X (transducin beta like 1 X-linked)
- TBX2 (T-box transcription factor 2)
- TFPI (tissue factor pathway inhibitor)
- TGIF1 (TGFB induced factor homeobox 1)
- TNPO1 (transportin 1)
- TRIM33 (tripartite motif containing 33)
- TSC22D2 (TSC22 domain family member 2)
- TSEN2 (tRNA splicing endonuclease subunit 2)
- WIPF2 (WAS/WASL interacting protein family member 2)
- WSB1 (WD repeat and SOCS box containing 1)
- ZBTB35 (zinc finger and BTB domain containing 35)
- ZBTB38 (zinc finger and BTB domain containing 38)
- ZMYM2 (zinc finger MYM-type containing 2)
- ZNF652 (zinc finger protein 652)
